# TMED7

Organism: Homo sapiens
Source: CM4AI KOLF21J CRISPRi Gene Perturbation Atlas, Harmonizome

Up-regulated genes (213):
AADACL4, ABCD2, ACCSL, ACY3, AGPAT3, AKR1A1, AKT1, ALPK2, ANGPTL1, ANGPTL6, ANKRD62, ANKRD9, AQP7, ARHGDIB, AVP, AVPR1B, BRINP3, C1GALT1C1L, C1orf185, C2orf66, CABP4, CALU, CAMP, CBLN3, CBX8,
CBY2, CCDC198, CCDC30, CCR3, CD99L2, CDH19, CDKN2C, CEACAM20, CENPI, CERKL, CFAP74, CFHR3, CFHR4, CIB3, CLPS, COPG1, COX10, CRYBA1, CST7, CX3CL1, CX3CR1, CXCL2, CYP2D6, DIPK2B, DMP1,
DNAH8, DNAI2, DNAJB5, DRD3, EDEM3, EEF1AKMT4, ELOVL6, EPB42, EPPIN, EQTN, ERICH3, ETV2, FAM186A, FGF7, FHAD1, FHL5, FKBP11, FMO1, FOSB, FUT2, G6PC2, GALK1, GAS2L1, GAS2L2, GATA2,
GBP2, GCSAM, GDA, GJB3, GNGT2, GOLGA8R, GOLGB1, GPR85, GPRC5D, HES2, HES7, HMGCS1, HOXD11, IL5RA, ILRUN, INKA2, ITGA11, ITGB2, IZUMO4, KCND2, KCNJ1, KCNRG, KCNS2, KLHL28, KRABD5,
LBHD2, LIG3, LNPK, LOC122455342, LRP11, LRRC46, LYSMD4, MAGEA12, MAP1LC3A, MAP7D1, MARK1, MBOAT4, MCEE, MFAP5, MISP, MOV10, MOV10L1, MS4A3, MS4A4E, MSGN1, MST1R, MUC16, MYL12B, MYO3A, MYOCOS,
NLRP14, NOXO1, NPAT, OOSP3, OR10G3, OR11A1, OR2A1, OR52E4, OR52E5, OR5V1, OXT, PALLD, PARP2, PCDH8, PCDHB6, PDE9A, PFN4, PGAM4, PGR, PIWIL4, PKHD1L1, PRDM12, PRELP, PRM1, PSORS1C1,
PTCRA, PTPRH, PTPRR, RAB36, RD3, RFXANK, RGS8, RPL23, RPL37, RSPH1, SEC61G, SELENOI, SERPINA11, SERTM2, SHCBP1L, SLC22A11, SLC39A7, SLC43A3, SMIM31, SNUPN, SNX32, SPATA31E1, SPEF1, SPEGNB, SQLE,
SSTR5, ST18, STING1, STMN4, STOML3, SULT2A1, TAS2R9, TCP11, TEKT1, TEX38, TGM4, TLR4, TLR8, TM4SF1, TMEM40, TMEM97, TMIGD2, TMSB10, TNFRSF13B, TPPP3, TRIM55, TRIM60, UFL1, UNC5D, UPK3BL2,
UQCC3, USP46, VRK3, VTCN1, WIPI2, WNT11, ZAR1L, ZDHHC11B, ZHX2, ZNF556, ZNF660, ZSCAN10, ZSCAN4
